Set: K562 THALIDOMIDE 1ΜM 24H
Species: Homo sapiens
Database: Enrichr library Sciplex Drug Perturbation Signatures 2025
Set type: genes differentially expressed after treatment with a drug or compound
Resource: https://jaspar.elixir.no/

Up-regulated or higher (499):
R3HDM1, CTDSPL, TBL1X, OGT, SF3B2, ACLY, DOT1L, AGGF1, MED13L, ZSCAN12, AFG2A, MRTFB, CAB39, DNMT3B, DHX57, DHRS3, AGO1, FAF2, TRIT1, ARTN, IMMT, UBE2D3, FAT1, ATP6V1A, TASOR2,
LCOR, ZFC3H1, RPTOR, KHDRBS1, VCL, COPB1, CD58, ITGAV, PABPC1, PRP4K, VIM, CMC1, PHTF2, SERBP1, CDC14A, SLC48A1, SSH2, PPP2R1B, PEX3, ORAI2, WWOX, EIF3A, MAP4K3, SHLD2, MED13,
WRN, SLCO2B1, TMEM165, TESK2, PKP4, LARS2, NOL10, HNRNPU, NCAPG2, FASN, PRRC2C, ZNF804B, DTL, PPP1CC, CEP152, DCXR, LIN52, NMU, LRP8, GRAP2, RYBP, RGS10, PRKACB, LONP1, PARD3,
EIF3I, KLHL5, ELF4, PPP2R5C, SCAP, MBNL1, VEPH1, SPICE1, GTSF1, KATNIP, LRRC58, HSPA8, RBM33, EDEM3, SLC25A17, TUBA1B, POLK, CHD1, PTBP3, CHEK2, ABL1, KIF5B, SMAP2, BAZ1B, HCFC1,
RAB10, RHAG, SPPL3, CNTNAP2, SUSD1, NUCB1, AFF4, N4BP2, SLK, ASCC3, MDC1, LRPAP1, RPL23A, HDAC1, TCF7L2, DGCR8, MEIOB, SYAP1, DYRK1A, NUDT3, SMC6, ST6GAL1, RNF145, SPIRE1, BLTP3A,
PAXBP1, CTBP2, DCAF7, PEAK1, SLC25A13, RAB11FIP1, PSMA5, NCOA3, ATXN7L1, RPS25, TUT4, KIF2A, SNRPA1, ATXN7L3B, SON, RBL1, UBR4, SRBD1, BRI3BP, CCDC6, ADGRV1, AP2S1, MYO19, GRID1, MTHFD1L,
DDX50, YY1, FAM117B, CIP2A, RSU1, ASXL2, ZBTB35, ZNF850, UBE3A, UBE2G1, MTPN, THOC2, DYNC1H1, ATP1A4, PROS1, USP3, RBM39, RPS6KC1, BRD4, H3-3B, GAB2, BCAP29, POTEF, NUP93, LYPLA1,
LDB2, OS9, CTNNBIP1, UTRN, SLC30A10, GSE1, TTK, RPL37A, ARHGAP21, SNRPD2, DHX36, BDP1, NECTIN2, WASL, AP2A1, CAPZA1, TFDP2, CWC27, PBRM1, VDAC2, ATAD2, PPIB, ARID1A, ENO1, ATOSA,
SLC38A2, GMPR, ARIH1, SPTLC1, SAE1, FUT8, IQCB1, ARL13B, SNX25, GPC6, EIF4E, NKTR, IL6ST, SNRPB, PRKX, UPF2, CMPK1, ATE1, TOP1, CRTAC1, TAOK3, CEP57, NCK1, ELOVL5, CENPX,
CAPN2, DDB1, INTS9, TSG101, VPS26A, CLEC16A, SYNCRIP, SERPINB9, URB1, PPIP5K2, ZEB2, SEC31A, PUM3, ITGB1, KNOP1, PDHX, RSL1D1, FAM13B, STX18, RERE, PARP1, JADE1, GULP1, BLMH, USO1,
NR6A1, MAST2, MAD1L1, MAP2K5, C3, HUWE1, SLC39A9, RPS18, ATM, KLHL20, TMEM135, ZNF124, SIPA1L3, NSD3, SNRNP70, MARK2, PRKAR2A, TBK1, FBXL12, MFSD12, FTL, CSNK1G2, UBE3D, SELENOI, CLHC1,
DIAPH1, CSTF3, NADK, SETD2, NUMB, DDX10, NUP153, NONO, CALN1, MGA, GATAD2A, ETFA, GMNN, TPM3, PIK3C2A, TMCO1, HEATR5B, ZNF346, ALKBH5, GABRE, FOXP1, YIF1B, ATG5, MACROD1, RNF24,
SMC4, NVL, KIF13A, PHF14, MYH10, RPS3, SNX4, ARMC8, FAM120B, TMEM123, POLR2A, BPTF, RABEPK, MINK1, SET, SUGP1, SPPL2A, PTPN1, AGO2, PIK3CB, MACO1, PTPN11, ICE2, CLTA, RC3H1,
TRMT11, UBE2L3, TLN1, KANSL3, ZNF100, PSMB7, CYBRD1, NEK7, SRPK1, MYO1D, MTA3, OTUD7B, UNC13D, OAT, PTBP1, LAMP2, PRMT5, ARFGEF2, ZNF397, JAK1, CHD4, PSTPIP2, COPS3, CFAP161, KAZN,
GMDS, SMARCA4, PUS7, VRK3, REPS1, RAB6A, ILF2, ERBIN, RAD18, RSBN1, NOSTRIN, QSER1, ADORA2B, LSG1, LATS1, PI4KA, RNGTT, LRBA, OLA1, MUSK, RPN1, DLGAP4, CTSC, UNC45A, ZC3HAV1,
IMMP2L, KIDINS220, MRPS18B, CUX1, MAP4K4, GMEB2, DNAJC2, HSP90AA1, SCAF8, TRIM56, KPNB1, TJP1, COP1, UBE3C, PGAP2, PRAME, PEX6, SLMAP, SRRM2, PIGL, POM121, TRIM33, MAML2, TAF3, SS18,
DDX46, SLC39A6, MAPK8, TRIP12, RAB7A, HNRNPA1, MTREX, MACF1, RPL14, TWNK, ZC3H4, AK3, PRPF38B, BRD3, LIMS1, TXNDC11, IKBKB, MXI1, ANKRD26, ZFAND6, DCBLD2, RTF1, FYCO1, TANGO2, SNX10,
DCLRE1C, SEC63, NUP42, MRTFA, CD164, SNRNP200, NUP88, HMBOX1, HBG1, EIF3E, TDG, MYO9B, ITPR2, DDX24, TMED4, MRPS27, ATP2A3, PEDS1, SRFBP1, CTSH, CLTC, PPIL4, RBM15, PPM1K, NAA50,
MINPP1, PRKAR2B, MYO18A, PPP1R12B, TMEM181, ORC5, UBQLN1, PA2G4, TUBB, SMURF1, BMP2K, ANKRD17, PDS5A, RPS6, SPRED1, MARCHF3, TRIM37, PSMA7, ZDHHC14, ZCCHC7, PDCL2, RIOK3, SRP54, CTCFL, MTDH,
SMG6, SORT1, MTMR4, ANK3, GNPDA1, INO80, MAX, RPS6KB1, TXNDC12, RPLP1, ATP11B, ATP6V1D, LNPK, WARS2, ZBTB37, VARS1, FAM135A, RALGAPA2, ADNP, RPL37, NSUN6, CAMTA1, TNPO2, NUCKS1

Down-regulated or lower (497):
AAK1, AARS1, ABHD18, ABHD2, ABHD3, ACAD10, ACSL3, ACSM3, ACSS2, ACTN4, ACTR3, ACTR3C, ACYP2, ADAMTS14, ADARB1, ADCY7, ADGRE5, AFF1, AGAP1, AGFG1, AGO3, AHDC1, AHNAK, ALDH1A2, AMBRA1,
ANGPT1, ANKIB1, ANO10, AOPEP, ARB2A, ARHGAP11B, ARHGAP15, ARID2, ARL15, ASAP1, ASF1B, ASH1L, ASPM, ATAD5, ATG2A, ATP11C, ATP1B3, ATP6V0A1, ATP6V0A2, ATP6V0D1, ATP6V0E1, ATP7B, ATRX, ATXN10, BAZ2A,
BCR, BICD1, BIRC6, BLTP1, BRAF, BRCA1, BRWD1, C2CD5, CADM2, CALR, CAPRIN1, CAPZB, CBFA2T3, CCDC32, CCDC88A, CCDC91, CCND3, CCNY, CDC25C, CDC27, CDC42BPA, CDC42BPB, CDCA8, CDK19, CDR2,
CELF1, CELF2, CENPC, CEP20, CEP295, CEP83, CFAP20DC, CFAP36, CFAP70, CHKA, CHST11, CIZ1, CLASP1, CLASP2, CLCN6, CLIC1, CLINT1, CLIP1, CLNS1A, CLOCK, CNKSR3, CNOT6, COG5, COMT, COPA,
COX6A1, CPED1, CPSF2, CPSF3, CPSF7, CREB3L2, CREBBP, CRKL, CSE1L, CSMD1, CTDSPL2, CTNNB1, CXXC5, CYFIP1, DAPK1, DCAF6, DCHS2, DDHD1, DDI2, DDOST, DENND4A, DIDO1, DLK1, DMXL2, DNAJC6,
DNM2, DPM1, DSCC1, DSG2, E2F3, EDC3, EIF2AK3, EIF4B, EIF4G1, EIF4G3, ELAPOR2, ELF2, EMC3, EMP3, ENOSF1, ENOX2, EPB41, EPC1, EPRS1, EPS15, ERCC8, ERI3, EWSR1, EXOC4, EXPH5,
EYS, FAF1, FAM168A, FANCL, FAR1, FAU, FBXL13, FBXO28, FBXW7, FCHO2, FDFT1, FDPS, FGD6, FHIT, FKBP5, FLNA, FOXJ3, FOXK2, FOXO3, FXR1, GALNT2, GAPDH, GART, GATAD2B, GBE1,
GCLM, GDI2, GDNF, GFPT1, GGA2, GIGYF2, GIPR, GLO1, GLUL, GNAS, GOLGA4, GOLM2, GPCPD1, GTF3C2, HADHA, HBE1, HDLBP, HECTD1, HECTD4, HIP1, HIPK2, HNRNPH1, HP1BP3, HSP90B1, IDH1,
IGF2BP3, ITFG1, ITGA5, ITGB3BP, ITGB5, JARID2, JMJD1C, KANSL1, KAT2B, KDM1A, KDM2A, KDM3B, KDM6A, KIAA0232, KLHL12, KMT2E, KPNA6, KRT18, LAPTM5, LARP1, LARP1B, LARP4B, LARS1, LBR, LDLRAD3,
LIMA1, LNPEP, LOC112694756, LPIN1, LTN1, LUZP1, MAN1A2, MAP7D3, MAPRE2, MARCHF7, MARF1, MARK3, MBNL2, MBOAT2, MBOAT7, MCPH1, MECP2, MED12, MED27, MFHAS1, MGAT5, MIB1, MKLN1, MLLT10, MOB1B,
MRPL13, MTCH1, MTHFR, MTM1, MTOR, MVD, MYB, MYCBP2, MYLIP, MYO1E, N4BP2L2, NACA, NAPG, NBEAL1, NCOA1, NDRG1, NDUFAF6, NDUFS4, NGLY1, NIBAN1, NIPA1, NIPBL, NMNAT1, NR2C2, NR3C1,
NRAS, NRDC, NUFIP2, NUP214, NUP62CL, P4HB, PACS1, PAFAH1B2, PARPBP, PCDH9, PDE4D, PDPK1, PDXDC1, PHACTR4, PHF19, PHTF1, PIGK, PIK3C3, PIK3CG, PIP5K1B, PKIB, PKM, PLAGL1, PLCB1, PLCL1,
PLEKHB2, PLEKHM2, POLR3A, PPARD, PPHLN1, PPM1H, PPP1CA, PPP1R12A, PPP1R16B, PPP4R3B, PPP6R2, PPP6R3, PRDX5, PRELID2, PRKCA, PRKCB, PRKCSH, PRKD2, PRKD3, PRMT9, PRR11, PRR14L, PSMA1, PSMD5, PSME3IP1,
PSME4, PTPN7, PTPRA, PTPRB, PTPRR, PTPRS, PTTG1IP, PUM1, PUM2, PXDN, R3HDM2, RAB31, RAD51B, RAI14, RANBP10, RBM10, RCSD1, RELN, RFX3, RFX7, RGS20, RHD, RHOH, RNASE3, RNF157,
RNF38, RPL28, RPL29, RPL35A, RPL6, RPLP0, RPS2, RPS24, RPSA, RREB1, RSBN1L, RSRC1, RUNX1, SAMD4A, SCAND3, SCARB1, SCN9A, SDHB, SEC14L1, SEH1L, SEL1L3, SEMA4B, SEPTIN9, SETD5, SH3BP5,
SLC11A2, SLC16A1, SLC20A2, SLC22A23, SLC23A1, SLC25A37, SLC2A13, SLC2A3, SLC38A10, SLC39A11, SLC7A11, SMC1A, SMG1, SMIM44, SMYD3, SND1, SNX19, SORCS1, SOS1, SOX5, SPAG9, SPRED2, SPTBN1, SPTLC2, SREBF2,
SRPK2, ST3GAL1, ST3GAL2, ST3GAL3, STIM1, STIP1, STK40, STRN3, SUCLG2, SUGP2, TAC4, TAF1, TAF15, TAOK1, TBC1D22A, TBC1D32, TBC1D5, TBCA, TBL1XR1, TCF25, TENM1, TEX15, TFR2, THADA, THEM4,
TICRR, TM2D1, TMBIM6, TMEM117, TMEM131L, TMEM245, TMEM39B, TMEM63A, TNRC18, TNRC6B, TRA2A, TRAM2, TRAP1, TRAPPC8, TRAPPC9, TRIM24, TRPM7, TSC2, TTC1, TTC28, TTC7B, TUSC3, TXNIP, TYW1, UBA6,
UBAC1, UBAP2, UBE2H, UBE2K, UBE4A, UGGT2, UNKL, USP14, USP15, VAPA, VDAC3, VMP1, VPS13B, VPS13C, VPS13D, WASF2, WDR26, WDR45, WDR7, WDR70, WT1, XKR3, XRCC5, YES1, YJU2B,
YME1L1, YTHDF3, YWHAB, YWHAG, ZBTB38, ZBTB44, ZC3H13, ZC3H8, ZCCHC14, ZDHHC17, ZFAND3, ZFPM1, ZFYVE9, ZGRF1, ZNF207, ZNF235, ZNF292, ZNF562, ZNF611, ZNF846, ZRANB2, ZYG11B
